Organism: Homo sapiens
Source: Harmonizome dataset Carcinogenome Chemical Perturbation Carcinogenicity Signatures
Set type: small molecule perturbation
Association: gene-small molecule perturbation associations by differential expression of gene following small molecule perturbation
Measurement: gene expression by L1000 assay

Increased expression (50):
CTSL, ADGRE5, TIMP2, GSTZ1, LCN2, SKIC2, MVP, UBQLN2, ABHD6, PHKG2, CCNA1, CNPY3, RPL39L, NR1H2, GATA3, VAT1, MICALL1, DRAP1, CD40, CCNF, DHX29, HLA-DRA, PLCB3, TRIB3, INPP1,
RELB, EZH2, RFNG, BACE2, GRB10, PPARG, CCNH, SQSTM1, SRC, CEP57, DNAJB2, CDC45, MYLK, MLLT11, NANOS3, CHMP6, SLC17A3, GLRX, GABRB3, FCHO1, CXCL9, TRIB1, CCDC198, PCK2, TLR4

Decreased expression (55):
- ISOC1 (isochorismatase domain containing 1)
- NUP85 (nucleoporin 85)
- TCTN1 (tectonic family member 1)
- THAP11 (THAP domain containing 11)
- IARS2 (isoleucyl-tRNA synthetase 2, mitochondrial)
- HSD17B11 (hydroxysteroid 17-beta dehydrogenase 11)
- CASP3 (caspase 3)
- CD320 (CD320 molecule)
- LSM6 (LSM6 homolog, U6 small nuclear RNA and mRNA degradation associated)
- MRPS7 (mitochondrial ribosomal protein S7)
- DNM1L (dynamin 1L)
- LDHD (lactate dehydrogenase D)
- MELK (maternal embryonic leucine zipper kinase)
- DERA (deoxyribose-phosphate aldolase)
- RGS2 (regulator of G protein signaling 2)
- ST6GALNAC2 (ST6 N-acetylgalactosaminide alpha-2,6-sialyltransferase 2)
- ATP1A2 (ATPase Na+/K+ transporting subunit alpha 2)
- TLCD3A (TLC domain containing 3A)
- GDF15 (growth differentiation factor 15)
- MYBL2 (MYB proto-oncogene like 2)
- CHEK1 (checkpoint kinase 1)
- NFKBIA (NFKB inhibitor alpha)
- LOC124907782 (dual specificity protein phosphatase 22)
- ATP1B2 (ATPase Na+/K+ transporting subunit beta 2)
- FBXL12 (F-box and leucine rich repeat protein 12)
- NGRN (neugrin, neurite outgrowth associated)
- COG2 (component of oligomeric golgi complex 2)
- ZMIZ1 (zinc finger MIZ-type containing 1)
- CCNA2 (cyclin A2)
- MRPL58 (mitochondrial ribosomal protein L58)
- GNAS (GNAS complex locus)
- KCTD2 (potassium channel tetramerization domain containing 2)
- PRKAB2 (protein kinase AMP-activated non-catalytic subunit beta 2)
- LBR (lamin B receptor)
- PLK1 (polo like kinase 1)
- HMGCR (3-hydroxy-3-methylglutaryl-CoA reductase)
- GDPD5 (glycerophosphodiester phosphodiesterase domain containing 5)
- B4GAT1 (beta-1,4-glucuronyltransferase 1)
- FAIM (Fas apoptotic inhibitory molecule)
- HERPUD1 (homocysteine inducible ER protein with ubiquitin like domain 1)
- ZNF274 (zinc finger protein 274)
- TCERG1 (transcription elongation regulator 1)
- PLEKHJ1 (pleckstrin homology domain containing J1)
- CRELD2 (CRELD disulfide isomerase 2)
- STMN1 (stathmin 1)
- DDB2 (damage specific DNA binding protein 2)
- COPS7A (COP9 signalosome subunit 7A)
- AURKB (aurora kinase B)
- GTF2A2 (general transcription factor IIA subunit 2)
- HEATR1 (HEAT repeat containing 1)
- PMP2 (peripheral myelin protein 2)
- SERPINF1 (serpin family F member 1)
- CCNB1 (cyclin B1)
- HMGCS1 (3-hydroxy-3-methylglutaryl-CoA synthase 1)
- CDK1 (cyclin dependent kinase 1)

Set: CRCGN013_HEPG2_24H:H07
1-[2,2-dichloro-1-(4-ethylphenyl)ethyl]-4-ethylbenzene 40.6 um perturbation at 24 h in HEPG2 (Carcinogenome)
